LJP006 LNCAP 3H-nintedanib-10
Homo sapiens, Enrichr library LINCS L1000 Chem Pert

Set type: genes differentially expressed after treatment with a drug or compound
Resource: https://clue.io/

Up-regulated or higher (28):
ACAT2 CALR CDC50B CST3 CYP51A1 DDIT4 DHCR24 DHCR7 E2F2 HMGCR HMGCS1 INSIG1 KRT15 KRT23 MAP7 MSMO1 MTUS1 NR2F2 PON2 PPL RELN RGCC SCD SH3YL1 SPTSSA
SQLE SQOR VAV3

Down-regulated or lower (30):
ALCAM ATF5 CAPN3 CASP10 CCNE2 CD24 CDC25A CDCA4 CXCL14 DKK1 ENC1 FOSL1 GATA2 HBEGF HLA-DRA HPRT1 ID1 ID3 IL13RA2 ISLR LEF1 MYC OLFM4 PHLDA1 PLAT
PLAUR PLIN2 RBM34 TLR4 ZNF217
